ZBTB8B
Homo sapiens, CM4AI KOLF21J CRISPRi Gene Perturbation Atlas, Harmonizome

Up-regulated genes (197):
GREP1, EEF2K, CLCA1, SRPK3, FCMR, SMIM38, CD5, ANKK1, C3orf49, TFPI, SFTPB, LGALS14, RLBP1, SPACA5, LILRB3, FAM180B, LEF1, CD86, HAL, TTC22, MICU1, NOL4L, SPATA32, DUSP22, ZNF750,
PROP1, ETV5, ETV6, CFHR4, CLIC3, CYSLTR1, SLC28A3, TPBGL, DNAJA2, NPR3, PADI3, NUGGC, ARR3, SLC22A7, RTL5, S100A1, GLT6D1, C17orf107, TIGD6, TIMD4, C1QTNF9B, STAG1, DCAF12L2, EIF3I, PF4V1,
ZEB2, VAV1, ST3GAL5, GCOM1, ARMCX6, OIT3, SHLD1, ARHGDIB, NPBWR1, HSD17B13, HIGD1C, P2RY13, SNAP91, CDH10, SLC46A2, AGAP2, GSDMC, C17orf58, SCRT1, TPH1, RHOXF2, FNTA, HEATR9, RASGRP3, TOM1L2,
RNF44, CCDC197, FAM9B, PKD2L1, ATOH8, NLRP14, CMPK2, LTBR, LPAR5, SEPTIN14, CCNI2, SOX18, TMEM212, CSPG4, TNFRSF13C, TBX20, LRTM3, PDE1C, PSMD4, IFIT2, IRX5, IL15RA, PLEKHG7, THSD8, TBATA,
MT1M, ASCL2, TNFSF9, ISL2, CA13, NACA2, UBLCP1, PLVAP, CPA2, CDC23, FKBP1C, IGFN1, NMBR, TMEM185B, GARIN5B, EPX, DMRT1, GPR37L1, MDGA1, SIAH3, SPINK4, SLC6A7, IRF4, ASB10, KCNS1,
HDAC4, PTGER1, GPR83, POP5, ADAT3, CLEC14A, RIPOR3, SFXN3, TTLL10, PTPN20, COL9A2, RANBP10, SAMD9, ATMIN, PAQR9, ETNPPL, OR1R1, ACTR5, PNMA6F, ADAMTS9, CCDC83, SERPINB3, TBC1D20, OLAH, IL31RA,
FCN3, MIXL1, C1QTNF9, AKR1C2, PPP1R3A, AZGP1, TECRL, TSPAN11, DNASE1L2, PARP11, CYP26C1, GFRA3, ZNF492, PCDHA3, ZNF134, TMPRSS13, XKR3, GPBAR1, MYOZ2, ITGB2, RSPO1, MYH7B, IFNL1, FXYD6, EMP1,
ARHGEF39, ZNF843, OPRL1, MEIG1, ALOX5AP, ADH1A, HTRA4, CRYBA1, ARL14EPL, CPB2, VWA5B2, SLX1A, ZNF510, PA2G4, SKOR2, OXGR1, KLRF1, CFAP65, EXOC3L4, MAF, SMIM32, NUDT22
